# BRD-K89692698_-666_MCF7_6.0_h_160.0_um

Organism: Homo sapiens
Source: Harmonizome dataset LINCS L1000 CMAP Signatures of Differentially Expressed Genes for Small Molecules
Set type: small molecule perturbation
Association: gene-small molecule associations by differential expression of gene following small molecule perturbation
Measurement: gene expression by L1000 assay

Increased expression (20):
- PERP (p53 apoptosis effector related to PMP22)
- DSP (desmoplakin)
- KLHL24 (kelch like family member 24)
- GBP2 (guanylate binding protein 2)
- SULF1 (sulfatase 1)
- PIK3CA (phosphatidylinositol-4,5-bisphosphate 3-kinase catalytic subunit alpha)
- SLC38A2 (solute carrier family 38 member 2)
- CDK19 (cyclin dependent kinase 19)
- MTSS1 (MTSS I-BAR domain containing 1)
- CFB (complement factor B)
- 1060P11.3
- HNMT (histamine N-methyltransferase)
- BNIP3L (BCL2 interacting protein 3 like)
- HBP1 (HMG-box transcription factor 1)
- GRN (granulin precursor)
- SOCS2 (suppressor of cytokine signaling 2)
- PSPH (phosphoserine phosphatase)
- KLF9 (KLF transcription factor 9)
- NEBL (nebulette)
- ACKR3 (atypical chemokine receptor 3)

Decreased expression (6):
CXCL14, CXCL8, FABP5, PPP2R3C, YTHDF1, ZW10
